# CNMD

Organism: Homo sapiens
Source: CM4AI KOLF21J CRISPRi Gene Perturbation Atlas, Harmonizome

Up-regulated genes (276):
ACTL10, ADAD2, ADAM8, ADSS2, AGAP2, AGTR1, AGXT2, AJM1, AK5, ANAPC15, ANKRD18B, ANXA10, AP1M1, APOBEC4, ARHGDIB, ARPC3, ARPC5, ART1, ASCL5, ASPNAT, ATP5MC2, AXDND1, BCL9L, BCORL1, BMP3,
BOLA2, BPIFC, C11orf91, C13orf46, C16orf96, C2CD4B, CCDC17, CCDC9B, CD34, CDH22, CDK11A, CFAP74, CHAT, CIMAP1B, CLASP1, CLDN6, CLDN9, CLEC12A, COX7B2, CRY2, CSAG1, CST11, CTNNA2, CYP19A1, CYP1B1,
CZIB, DCPH1, DCTN2, DES, DMP1, DMRTC1B, DNASE1L2, DOK2, DPRX, DUOX2, DUSP29, DUXB, DYNAP, EBF4, ECT2, EFR3A, EGF, EIF2S3B, EPHA4, ERFE, ERVW-1, ETS2, EXO1, F3, FAM199X,
FAM217A, FAM234A, FAM25C, FAM9C, FANCG, FCMR, FCRL2, FGD4, FGF17, FOLH1, FOXD4L5, FRK, FZD2, GALNT12, GALNT5, GATA4, GDF7, GDPD3, GJB3, GK3, GOLGA6B, GOLGA6C, GPAT2, GPR26, GPR35,
GSTA1, GSTO1, GSTT2, H3C13, HAUS8, HLA-G, HLX, HMX1, HMX3, HPX, HS3ST6, HSF4, IBSP, IGFL2, IL16, IL5RA, INTS12, INVS, IRF7, ISL1, ITK, KCNE5, KCNJ9, KCNV1, KIAA1210,
KIAA1614, KL, KLF17, LCA5L, LCT, LILRA6, LIMS1, LNPK, LNX2, LRRD1, LRRTM3, LSM8, LTB4R2, LYVE1, MGST2, MID1IP1, MYH13, MYH15, MYH7B, MYL5, MYOZ2, MYPOP, MYZAP, NAA11, NAT16,
NEK3, NKPD1, NKX6-3, NMUR2, NOS1AP, NPIPA3, NPIPB9, NPTN, NUTM2A, OAS2, ODAPH, OLAH, OPN3, OR14A2, OR52P1, OR8D4, OSTN, OTP, PADI6, PCDHA3, PCDHGB1, PDF, PDP2, PDZD9, PER3,
PGLYRP2, PHACTR3, PIM1, PLAAT4, PLEKHG4B, PLS3, PMP2, PNMA6F, POTEF, PPIP5K1, PPM1K, PPP1R14D, PPP1R3G, PREPL, PROKR1, PROZ, PRSS21, PSD2, PTGER3, PTK6, RAB36, RAB3D, RACGAP1, RAMP1, RBBP8NL,
RFX6, RGPD8, RGS8, ROM1, RPA4, S100P, SAMD15, SCARA5, SCGB2B2, SCN9A, SCRT2, SELPLG, SERPINB8, SERPIND1, SH2D5, SHC4, SHE, SIAE, SIGLEC9, SLC36A2, SLC46A3, SLC5A7, SLC6A2, SMIM22, SMIM33,
SMIM45, SMPD1, SPATA4, SPMIP11, SPOCK2, SPRED1, STAP1, SYCP1, SYNGR4, SYT15, TAFA3, TBX20, TCEA1, TDRD9, TECRL, TEKT5, TEX36, TEX48, TEX53, TFRC, THSD8, TMEM52B, TMIGD3, TMPRSS11F, TNNI1,
TOX3, TPD52L2, TPH1, TRIM7, TRPC7, TRPV1, TULP2, UCP3, ULBP1, USP17L2, VMO1, WIPF3, WNT7B, WNT8B, WWP1, XCL1, ZACN, ZBTB47, ZC3H11C, ZCCHC17, ZMYM1, ZNF486, ZNF565, ZNF891, ZNG1E,
ZYG11A
